Transcriptomal Late Penetrating Peptides GSE148689 2
Homo sapiens, Enrichr library RNAseq Automatic GEO Signatures Human

Study: GSE148689
Set type: genes differentially expressed between conditions of a GEO RNA-seq study

Up-regulated or higher (250):
ADRM1, AHDC1, AJUBA, AMER1, ANKRD33B, AP5B1, ASB6, ATAD3B, ATOH8, ATP1B3, BAZ1B, BCAR1, BEND3, BICD1, BIRC3, BYSL, C1QBP, C3, CAPN15, CASP9, CAVIN1, CBX2, CCDC86, CCND1, CCND3,
CCT5, CD44, CDC25A, CDC42EP1, CDV3, CGA, CHERP, CHST3, CHSY1, CLUH, COL15A1, COTL1, CSF1, CTPS1, CYP1B1, DCBLD2, DDIT4, DDX21, DDX31, DDX56, DHX33, DHX34, DHX37, DKC1, DKK1,
DLX2, DNAJB1, DPH2, DRAM1, DUSP2, DUSP4, DUSP7, ECEL1, EEF2, EFHD2, EHD1, EIF4A1, EPAS1, EPGN, EPHA2, EXOSC4, EXT1, FAM107B, FBXW5, FJX1, FKBP4, FN1, FOSL1, FOXK2, FRMD3,
GATA2, GATAD2A, GEMIN4, GEMIN5, GPAT3, GPATCH4, GPR157, GPT2, GRWD1, GTF3C4, HK2, HMGA1, HNRNPAB, HSP90AB1, HSPA1A, HSPA1B, HSPA8, HSPB8, ID1, ID3, IER5L, IL27RA, IMP4, IPO4, IRAK1,
ISG20L2, JDP2, KLF16, LARP1, LRP8, LYAR, MAP2K3, MAP3K14, MARS2, MID1, MIEF1, MLX, MPRIP, MRTO4, MTA2, MTCL2, MYBBP1A, NACC1, NAT10, NCLN, NFKB1, NFKB2, NFKBIA, NOB1, NOL6,
NOLC1, NOP14, NOP16, NOP2, NOP56, NPAS2, NQO1, NRG1, NSUN2, NUAK1, NUCLEOLIN, NUP188, OASL, ODC1, OSGIN1, OSMR, PABPC4, PDCD11, PDLIM5, PGAM5, PHF23, PHLDA2, PKDCC, PLEC, PLK2,
PLXNA1, PNO1, POLR1A, POLR1B, POLR1E, POM121, PPAN, PPARGC1B, PPIF, PPRC1, PRCC, PRMT1, PSMD11, PTBP1, PTDSS1, PTGES, PTGS2, PWP2, RBM14, RELB, RELT, REXO4, RHOB, RRP1, RRP12,
RRP1B, RRP7A, RRP9, RRS1, SACK1H, SBNO2, SEH1L, SERPINE2, SFN, SFPQ, SH3TC1, SHISAL1, SLC10A3, SLC16A6, SLC19A1, SLC1A3, SLC1A5, SLC7A1, SLC7A5, SLCO4A1, SMAD6, SOCS3, SPEN, SQSTM1, SRM,
SRPRB, SRXN1, STC2, STK17A, SVEP1, TATDN2, TBL1X, TCOF1, TEAD4, TESC, TFPI2, THBD, TIGD5, TLCD3A, TLE3, TMEM201, TNFRSF10A, TNFRSF11B, TNFRSF12A, TNFRSF21, TOB2, TOMM40, TOP1, TPBG, TRAF2,
TRIB3, TRIM47, TSKU, TSR1, TTLL12, TUBA1B, TUBA1C, TUBB, TUBB4B, TUBB6, TXNRD1, UBE2O, UBL4A, UBTF, UPF1, URB2, UTP14A, WDR3, WDR74, WWC3, XPO6, YWHAG, ZBED1, ZC3H18, ZYX

Down-regulated or lower (250):
ABCA1, ABCG1, ABTB1, ADAM9, ADAMTS5, ADAMTS6, ADGRG2, AHNAK2, AHSA2P, AKAP9, ANKRD12, ANKZF1, ANXA1, AP000769.1, ARGLU1, ARID5B, ASPM, ATOSA, B4GALT4, BAZ2B, BMF, BNIP3L, BOD1L1, BRD8, BTG1,
C5AR2, CALCOCO1, CALCOCO2, CALD1, CASP8AP2, CCDC14, CCDC80, CCDC9B, CCN2, CCN5, CCNG2, CCNL1, CCNL2, CDA, CDK5RAP3, CDKN2B, CENPC, CENPE, CENPF, CENPK, CEP295, CEP44, CFH, CITED2, CKAP2L,
CLK1, CLU, CNTRL, COL1A1, COL3A1, COL4A3, COL4A4, COL5A1, COL7A1, CORO6, CPA4, CPLANE1, CREB3L2, CREBRF, CSDC2, CTC-295J13.3, CTTNBP2NL, DAB1, DAB2, DDB2, DENND3, DMTF1, DYNLT3, EFHC1, ELF3,
ENPP1, EPM2AIP1, ETAA1, FAM133A, FAM76B, FBXO32, FMN1, FNIP1, FOXO4, FOXP1, GABRE, GLUL, GOLGA4, GOLGA8A, GOLGA8B, GOLGB1, GREM1, GSN, GTPBP2, H1-0, HBP1, HDAC6, HMGB2, HMMR, IFT80,
IFT81, IGFN1, IGSF10, ING4, ITGB8, ITPRID2, JMJD1C, JMY, KIF18A, KIF20B, KIFC2, KLF7, KLF9, KLHL24, KNTC1, LAMB3, LDLRAD4, LENG8, LMO7, LUC7L3, MAP2, MAP7, MAPK15, MBNL2, MEF2D,
MEIS1, MFAP2, MIMS2, MIS18BP1, MLXIPL, MTMR9LP, MUC16, MXD3, MYO15B, MYO5C, NEBL, NEDD9, NFATC4, NFKBIZ, NPNT, NR1D1, NR1D2, NR4A2, NRBP2, NREP, NUDT6, OBSCN, ODF2L, OGFRL1, OGT,
OLFML2A, OSBPL9, OXR1, PAX6, PCDHAC2, PCF11, PCMTD1, PCMTD2, PDCD4, PDGFRB, PEX2, PI15, PIM1, PLCXD2, PLCXD3, PLD1, PLEKHA5, PLK4, PNISR, PNMA2, PNN, PNPLA8, PNRC1, PPL, PPP1R3C,
PRUNE2, RAB26, RB1CC1, RBBP6, RDX, RECQL, RESF1, RHOBTB1, RHPN1, RICTOR, RMI2, RNF150, RNF19A, RNF44, RNPC3, RP11-561B11.2, RSRP1, SACK1A, SALL4, SAMD9, SC5D, SEC31B, SEMA3C, SEMA6D, SERPINE1,
SESTD1, SGO2, SLC22A3, SLC48A1, SLCO2A1, SMC4, SPAG16, SPEG, SPINK13, SRSF10, SRSF11, SRSF5, STAC2, STAT2, SYTL5, TBL1XR1, TCEAL9, TENM1, TMEM198B, TNFAIP3, TNS2, TOGARAM2, TP53INP1, TP53INP2, TPR,
TRIM45, TSPYL4, TTC14, TTK, TUB, TXNIP, UACA, UBALD2, ULK1, USP53, VAMP1, VMP1, VPS13A, WIPF1, WSB1, XPC, YPEL5, ZFC3H1, ZKSCAN8, ZNF300, ZNF302, ZNF33B, ZNF362, ZNF37BP, ZRANB2
